Organism: Homo sapiens
Source: Enrichr library LINCS L1000 Chem Pert
Set type: genes differentially expressed after treatment with a drug or compound
Resource: https://clue.io/

Up-regulated or higher (14):
FZD1, IFRD1, IGFBP6, NRTN, CCNH, RASA1, ADH5, APOOL, NFIL3, FBXO11, AREG, BTBD7, NRSN2, CD164

Down-regulated or lower (25):
- GMNN (geminin DNA replication inhibitor)
- NBR1 (NBR1 autophagy cargo receptor)
- HEBP2 (heme binding protein 2)
- AGXT (alanine--glyoxylate aminotransferase)
- ADAMTS8 (ADAM metallopeptidase with thrombospondin type 1 motif 8)
- ACKR4 (atypical chemokine receptor 4)
- CA12 (carbonic anhydrase 12)
- ABCG1 (ATP binding cassette subfamily G member 1)
- DDX19A (DEAD-box helicase 19A)
- TMEM109 (transmembrane protein 109)
- ZNF83 (zinc finger protein 83)
- ANXA11 (annexin A11)
- ATP9A (ATPase phospholipid transporting 9A)
- RAI14 (retinoic acid induced 14)
- KDM4B (lysine demethylase 4B)
- NCR3 (natural cytotoxicity triggering receptor 3)
- ZNF821 (zinc finger protein 821)
- CLCN7 (Cl-/H+ antiporter 7)
- MAP2K2 (mitogen-activated protein kinase kinase 2)
- KRAS (KRas proto-oncogene, GTPase)
- CD7 (CD7 molecule)
- MTMR7 (myotubularin related protein 7)
- ANKRD36BP2 (ankyrin repeat domain 36B pseudogene 2)
- KCNS3 (potassium voltage-gated channel modifier subfamily S member 3)
- GNAS (GNAS complex locus)

Gene set: CPC013 MCF7 6H-BRD-K98714523-10.0
